# CPC018 ASC 24H-ag 9-10.0

Organism: Homo sapiens
Source: Enrichr library LINCS L1000 Chem Pert
Set type: genes differentially expressed after treatment with a drug or compound
Resource: https://clue.io/

Up-regulated or higher (129):
AAK1, ABCC6, ADAMTS8, ADCK2, ADCY9, ADGRL4, ALDH9A1, ALDOA, AMPD1, ANK1, APMAP, ARHGAP28, ARHGAP35, ARL6IP4, ATF1, ATG4A, ATP6V0B, AXIN1, BCL2, BIRC3, BNIP3, BTN3A2, C1QB, C6orf15, CALU,
CASP1, CEBPZ, CEP104, CEP72, CHD4, CLEC16A, CLEC1B, CLEC2B, COLQ, COX7B, CREB1, CTBP2, CTRB2, CUL9, DCTD, DNTTIP2, ELF5, ELSPBP1, EN2, FXYD2, GAPDH, GATA1, H2BC8, HNRNPH3, HOMER2,
HTR3A, ID3, ID4, IFNA10, IFNAR1, IGF1R, ITGB5, ITSN2, KAT6B, KAT7, KAT8, KCNF1, KCNQ1, KDM6A, KHDRBS3, KIAA0319, KIAA0319L, KIF15, KLK8, L1CAM, LAMP2, LHX3, LIMCH1, LMF2, LPAR2,
LRP3, MACO1, MAGOH2P, MAPK14, MARF1, MPP3, MYO10, NFATC3, NOX4, NPM1, NPM3, NPR2, NPY, NPY4R, NR3C1, NRG1, NSUN6, OGFRL1, OPA1, OPRM1, PDIA5, PLEKHH3, PPFIBP2, PPIA, PPID,
PPP1CB, PPP1CC, PRDX4, PRNP, PRR14, PRY, PTPN2, QKI, RAB14, RBM34, RETSAT, RREB1, SCN7A, SNRPD3, SYTL2, TAOK2, TBX10, TCF3, TEX12, TFAP2A, TGFB1I1, TRAPPC6A, XPNPEP1, ZFAND5, ZNF407,
ZNF783, ZRSR2, ZSCAN12, ZYX

Down-regulated or lower (142):
- AAGAB (alpha and gamma adaptin binding protein)
- ABCA12 (ATP binding cassette subfamily A member 12)
- ABCF3 (ATP binding cassette subfamily F member 3)
- ADAMTS9 (ADAM metallopeptidase with thrombospondin type 1 motif 9)
- ADAR (adenosine deaminase RNA specific)
- ADRB2 (adrenoceptor beta 2)
- AFF1 (ALF transcription elongation factor 1)
- AIMP2 (aminoacyl tRNA synthetase complex interacting multifunctional protein 2)
- ALDH4A1 (aldehyde dehydrogenase 4 family member A1)
- ALDH7A1 (aldehyde dehydrogenase 7 family member A1)
- AMIGO2 (adhesion molecule with Ig like domain 2)
- AMMECR1 (AMMECR nuclear protein 1)
- ANK2 (ankyrin 2)
- ANKRD2 (ankyrin repeat domain 2)
- AOAH (acyloxyacyl hydrolase)
- AP1S1 (adaptor related protein complex 1 subunit sigma 1)
- AP3S2 (adaptor related protein complex 3 subunit sigma 2)
- ARF6 (ARF GTPase 6)
- ARHGAP25 (Rho GTPase activating protein 25)
- ARL3 (ARF like GTPase 3)
- ARMH3 (armadillo like helical domain containing 3)
- ARSD (arylsulfatase D)
- ARTN (artemin)
- ASAP3 (ArfGAP with SH3 domain, ankyrin repeat and PH domain 3)
- ASB4 (ankyrin repeat and SOCS box containing 4)
- ASS1 (argininosuccinate synthase 1)
- ATP13A1 (ATPase 13A1)
- ATP6V0C (ATPase H+ transporting V0 subunit c)
- ATP9A (ATPase phospholipid transporting 9A)
- B4GALT3 (beta-1,4-galactosyltransferase 3)
- BAIAP3 (BAI1 associated protein 3)
- BCL6 (BCL6 transcription repressor)
- BFAR (bifunctional apoptosis regulator)
- BLNK (B cell linker)
- BLOC1S1 (biogenesis of lysosomal organelles complex 1 subunit 1)
- BRD3 (bromodomain containing 3)
- BUB1 (BUB1 mitotic checkpoint serine/threonine kinase)
- C14orf93 (chromosome 14 open reading frame 93)
- C2 (complement C2)
- C6orf47 (chromosome 6 open reading frame 47)
- C6orf62 (chromosome 6 open reading frame 62)
- C9 (complement C9)
- CACNB1 (calcium voltage-gated channel auxiliary subunit beta 1)
- CALR (calreticulin)
- CAPN10 (calpain 10)
- CAPZB (capping actin protein of muscle Z-line subunit beta)
- CCL18 (C-C motif chemokine ligand 18)
- CCT3 (chaperonin containing TCP1 subunit 3)
- CD7 (CD7 molecule)
- CDK13 (cyclin dependent kinase 13)
- CGREF1 (cell growth regulator with EF-hand domain 1)
- CHN2 (chimerin 2)
- CLCA2 (chloride channel accessory 2)
- CLN3 (CLN3 lysosomal/endosomal transmembrane protein, battenin)
- COL6A1 (collagen type VI alpha 1 chain)
- CRNN (cornulin)
- CYB5B (cytochrome b5 type B)
- CYP1A1 (cytochrome P450 family 1 subfamily A member 1)
- CYREN (cell cycle regulator of NHEJ)
- DAAM2 (dishevelled associated activator of morphogenesis 2)
- DENR (density regulated re-initiation and release factor)
- DHRS2 (dehydrogenase/reductase 2)
- DNAJC9 (DnaJ heat shock protein family (Hsp40) member C9)
- E2F4 (E2F transcription factor 4)
- EIF1 (eukaryotic translation initiation factor 1)
- EIF1AX (eukaryotic translation initiation factor 1A X-linked)
- EIF3M (eukaryotic translation initiation factor 3 subunit M)
- ELAVL4 (ELAV like RNA binding protein 4)
- EPHB1 (EPH receptor B1)
- EPS8 (EGFR pathway substrate 8, signaling adaptor)
- ERG28 (ergosterol biosynthesis 28 homolog)
- ESRRA (estrogen related receptor alpha)
- FAM120A (family with sequence similarity 120 member A)
- FAM163A (family with sequence similarity 163 member A)
- FGA (fibrinogen alpha chain)
- FOSL1 (FOS like 1, AP-1 transcription factor subunit)
- FOXG1 (forkhead box G1)
- FPR2 (formyl peptide receptor 2)
- FRS2 (fibroblast growth factor receptor substrate 2)
- FXYD5 (FXYD domain containing ion transport regulator 5)
- GAS7 (growth arrest specific 7)
- GCG (glucagon)
- GFAP (glial fibrillary acidic protein)
- GJB5 (gap junction protein beta 5)
- GJD2 (gap junction protein delta 2)
- GP2 (glycoprotein 2)
- GPX1 (glutathione peroxidase 1)
- GRIN1 (glutamate ionotropic receptor NMDA type subunit 1)
- GRM5 (glutamate metabotropic receptor 5)
- GRN (granulin precursor)
- GYS1 (glycogen synthase 1)
- H2AC11 (H2A clustered histone 11)
- HAGH (hydroxyacylglutathione hydrolase)
- HDC (histidine decarboxylase)
- HESX1 (HESX homeobox 1)
- HGF (hepatocyte growth factor)
- HGFAC (HGF activator)
- HHEX (hematopoietically expressed homeobox)
- HOXA6 (homeobox A6)
- HPCAL4 (hippocalcin like 4)
- IFNGR1 (interferon gamma receptor 1)
- IFRD1 (interferon related developmental regulator 1)
- KCNQ1DN (KCNQ1 downstream neighbor)
- LINC00574 (long independently transcribed non-coding RNA 574)
- LOC100287387 (uncharacterized LOC100287387)
- MAP3K7CL (MAP3K7 C-terminal like)
- MAPKAPK5 (MAPK activated protein kinase 5)
- METRN (meteorin, glial cell differentiation regulator)
- MFSD1 (major facilitator superfamily domain containing 1)
- MLEC (malectin)
- NOX1 (NADPH oxidase 1)
- NPBWR2 (neuropeptides B and W receptor 2)
- NPHP4 (nephrocystin 4)
- NR2F6 (nuclear receptor subfamily 2 group F member 6)
- PAK4 (p21 (RAC1) activated kinase 4)
- PCNX4 (pecanex 4)
- PDGFRA (platelet derived growth factor receptor alpha)
- PIN1 (peptidylprolyl cis/trans isomerase, NIMA-interacting 1)
- PMP22 (peripheral myelin protein 22)
- PREPL (prolyl endopeptidase like)
- PSMC6 (proteasome 26S subunit, ATPase 6)
- PSMD2 (proteasome 26S subunit ubiquitin receptor, non-ATPase 2)
- PTN (pleiotrophin)
- QTMAN (queuosine-tRNA mannosyltransferase)
- RACK1 (receptor for activated C kinase 1)
- RAI14 (retinoic acid induced 14)
- RARB (retinoic acid receptor beta)
- RNH1 (ribonuclease/angiogenin inhibitor 1)
- SEC63 (SEC63 protein translocation regulator)
- SLC35F2 (solute carrier family 35 member F2)
- SLC35F6 (solute carrier family 35 member F6)
- SMC1A (structural maintenance of chromosomes 1A)
- SPP1 (secreted phosphoprotein 1)
- STK10 (serine/threonine kinase 10)
- TMEM258 (transmembrane protein 258)
- TNFRSF21 (TNF receptor superfamily member 21)
- TPD52L2 (TPD52 like 2)
- TSPOAP1 (TSPO associated protein 1)
- VCAN (versican)
- WDR83OS (WD repeat domain 83 opposite strand)
- ZNF821 (zinc finger protein 821)
- ZNF83 (zinc finger protein 83)
